Gene list: Buphenine
Species: Homo sapiens
Database: Enrichr library LINCS L1000 Chem Pert Consensus Sigs
Set type: genes differentially expressed after treatment with a drug or compound
Resource: https://maayanlab.cloud/sigcom-lincs/#/Download

Up-regulated or higher (246):
ABAT, ACKR3, ADAM12, ADI1, ADM, AGT, ALCAM, ALDH2, ALG5, ANO1, ANP32E, ANPEP, AP5M1, ARG2, ARMCX3, ARMCX5, ARMCX6, ASNS, ATF5, ATP13A3, BATF3, BCL2A1, BID, C1GALT1C1, CA12,
CALB1, CAPN6, CCNB1, CCNB2, CCNC, CD40, CD46, CD58, CEMIP, CENPE, CENPU, CEP55, CHI3L1, CHMP4A, CHST2, CLINT1, CLIP3, CMPK1, CNIH1, CNN1, COL2A1, COL9A3, COTL1, COX7A1, CPB1,
CX3CL1, CYP1B1, DCK, DCTD, DEPTOR, DFFB, DLGAP5, DNAJB1, DRC9, DUT, DYNC1I1, ECT2, EEF1E1, EFCAB11, ELMO1, ENOPH1, ERLIN1, ETNK1, EVI2A, EXOSC4, F12, FAM3C, FBP1, FEZ1, FGF1,
FLT3, FOXD1, FSD1, FXYD3, GABRP, GALNT3, GALNT7, GFAP, GPX7, GRHPR, HAT1, HBB, HBD, HMGN3, HMGN4, HOXA10, HOXA11, HOXC6, HPRT1, HSPA6, IFI30, IGFBP2, IGFBP5, IL17RB, IMP4,
INSIG2, ITGAE, ITGB3BP, JMJD6, KCNJ16, KCNMB1, KIF20A, KLF2, KLHDC2, KRT15, KRT7, LDHB, LEPR, LIPT1, LSM3, LTF, LY75, LYZ, MAD2L1, MAGEB2, MAP1A, MCTS1, METTL5, MGAT2, MIS18BP1,
MKI67, MMP12, MRPL33, MRPS35, MSRB1, MT1F, MT3, MXRA7, MYB, NDUFAF4, NMB, NME1, NNMT, NQO1, NR3C1, NRGN, NRN1, NSMCE4A, NT5E, NXT2, OLA1, OSBPL8, PASK, PCLAF, PCP4,
PDCD10, PDE4A, PDE4B, PDLIM4, PENK, PGAM1, PHLDA2, PIK3R1, PKP4, PLAAT3, PLCB1, POLE2, POLR1D, POSTN, PRDX3, PROM1, PSMC6, PTS, RAB29, RAB33A, RBM47, REG1A, RGS2, RHOB, RNF6,
RNH1, RPS27L, RRM2, RSL24D1, RTN1, RUVBL1, S100A8, SAP30, SAR1B, SC5D, SCN3A, SCRG1, SCYL3, SELENOT, SERP1, SH3BP4, SH3GL3, SH3YL1, SHB, SIAH2, SLC11A2, SLC12A2, SLC25A14, SLC39A14, SLC6A14,
SLC7A7, SLCO4A1, SMC1A, SNAP23, SORBS2, SP3, SPCS3, SPINT2, SPOCK1, SRGN, ST18, STC2, STK26, STMN4, SULF1, SYCP2, SYNM, TAC1, TFF1, TFRC, TGFA, TGFBI, TIMM9, TMEM123, TMEM14A,
TMEM165, TMEM243, TMX1, TNC, TNFAIP8, TNFRSF11B, TPD52L1, TPM2, TRAPPC3, TRIM2, TRPS1, TWF1, TXNDC9, TYMS, UBE2A, UNC50, USP3, VBP1, ZBTB18, ZC3H15, ZDHHC6

Down-regulated or lower (246):
SFRP4 SST NUMA1 TCEAL9 CPA3 ABCA8 C1S DDX3Y CLEC2B DPT IFI44L MITF GBP1 SPINK1 LAPTM4B EIF1AY LPL CXCL10 RRAD FADS2 RBP1 HERC5 BEX3 HPGD ARHGEF40
CYP4B1 NUAK1 RFNG TPD52 TIMP2 OASL VWF RFTN1 MICAL2 CXADR MLANA NUDT9 SRPX THBS1 EDNRB TNNC1 APOA1 IFI6 FOXN3 TRIB2 HPSE JPT1 ADH1B NEBL AQP3
PEG10 ATP5F1B PECR RNASE1 MFAP4 OSBPL1A MBP F2RL1 ATP6V1D RDX CPM NRP1 MAFB LHFPL6 RARRES2 MFAP2 C3 CHP2 OXA1L KLK7 MMP11 PLAT PUF60 MYH9 ABCG2
LGALS3BP SLC39A8 KHDRBS3 KDM5D MECOM MARCKS ITM2A AKR1B10 PCYOX1 S100A7 ATP6V1H IFIT3 ACLY NVL TPSB2 IMPA2 SLAMF7 NSG1 SCRIB MSRB2 CLCA4 SERPING1 AVIL WT1 CILP
RHOBTB3 BTN3A3 FABP7 MX1 MYH10 ABLIM1 F3 SCNN1A VNN1 A2M SPOCK2 PIM1 GIMAP4 PI3 HNRNPA0 KLK13 FASN PLPP1 BAX RGS5 PLP1 FLRT2 KRT1 TYR PEBP1
EPHA3 SPINK5 SPARCL1 CX3CR1 FYCO1 CD59 BNC2 BIRC3 SERPINF1 BASP1 KLF6 ITSN1 COL6A2 TP53 ETS2 PCSK5 DUSP1 CRISP3 AQP8 RBMS1 MATN2 EFCAB14 NR2F2 MTA1 MXRA5
MAF CCR2 IFITM1 UBQLN2 COL3A1 VPS28 F2R TAX1BP3 DHRS11 DSC1 CXCL14 PLXNC1 OGN CYP26B1 CLIC5 KLK8 FABP5 TUBB2A LSP1 OAS1 NPIPB3 GBP2 AHCYL2 TRHDE IFI27
C7 NR2F1 CD36 RAPGEF4 IFIT1 LTA4H C1QA GDE1 ARG1 OAS2 TSPAN8 IGF2BP3 TMEM164 TLE1 CLU HLA-DQA1 KRT2 STAB1 DEGS1 SQSTM1 EDN1 CHL1 SERPINB4 KLK11 KLF5
DYNC1H1 PRDX6 AR JUP LRRC17 TPSAB1 PDGFRL NFIB ALDH1A1 TNS3 AK1 CCN1 PALMD NUP85 CDH1 KLK10 NDN AEBP1 PTCH1 AHNAK2 IRF1 ADH1C ATP2A2 DUOX1 ADD1
TYRP1 RSAD2 IGF1 IFIT2 FLRT3 PMEL ISG15 LXN SELENOP PBX1 STK10 GASK1B DSG1 ABCA1 GAS6 LTBP1 TSPAN3 ACTA1 NFATC3 ADA2 SLPI
